# MCF7_Alendronate sodium trihydrate_10µM_24h

Organism: Homo sapiens
Source: Harmonizome dataset Sci-Plex Drug Perturbation Signatures
Set type: drug perturbation
Association: gene-drug perturbation associations by differential expression of gene following drug perturbation
Measurement: gene expression by RNA-seq

Alendronate sodium trihydrate 10µM perturbation in MCF7 cell line at 24h timepoint (Sci-Plex)

Increased expression (500):
SCD, HSPB1, DSPP, FDPS, SQLE, PPM1D, TFF1, KRT19, MDM2, CELSR2, SPTSSB, DSCAM, BCAS1, ABHD2, NEBL, BCAS3, RPS3, HMGCS1, LDLR, MALRD1, RPL18, XBP1, SLC7A2, BRWD1, ERBB3,
UBE2H, ENSA, IDI1, SYNE2, OGA, KMT2A, NAV1, FOXO3, TXNIP, RPS2, MVD, DTNA, KRT18, INSIG1, TOP6BL, TBL1XR1, GOLGB1, RDX, GPRC5A, GATA3, ZNF217, DHCR7, RPLP0, AHNAK, IGF1R,
ATP9A, TRIM56, SGCG, XIAP, PATJ, ACSS2, DST, KLF6, NECAB1, SGMS1, ZFHX3, MUSK, PBX1, FGF13, TBL1X, HIVEP3, NBEAL1, SLC38A2, HMGCR, AREG, PCED1B, ATRX, SRGAP1, ZKSCAN1, FDFT1,
BPTF, CHD9, ADGRG6, WIPF1, LPIN1, FOXP1, MYH14, RPL15, NRIP1, CDPF1, SOX4, GATAD2B, TRPM7, PACS1, PLXDC2, GREB1, BMPR2, LGALS3, IQCN, CFAP97D1, CHD6, KLHL24, PAWR, WASF2, ANKRD11,
RPS8, ZBTB20, DDB2, ABCC5, RPS5, GSK3B, SMURF1, JUN, TMOD3, USP32, ATXN3, GPR137C, ELAPOR1, ITPRID2, MORC4, IQGAP1, IGFBP4, RHOBTB3, MAPK6, KDM5B, MYO16, TGFB2, ZHX2, WDR59, FOXN3,
PTPRF, NAALADL2, RACK1, MRPL13, GIGYF2, EIF1, RPL28, MYO9A, RPS11, ELOVL6, NR3C1, EZR, MACC1, MLXIP, USP34, LOC112694756, PGPEP1, BAZ2B, ERC2, SIL1, UBE2B, PHF3, CLDN3, RPL10A, RIN2,
PCLO, PRKCH, MAML3, LPP, RPS23, GAB2, CPA6, SAMD12, ABHD18, SERINC5, HERC1, MIPOL1, RPS29, CEP95, PSD3, KRT80, ZC3HAV1, TANC2, SKIL, ZNF148, SH3D19, RPL11, CYP1B1, RNFT1, MAP3K3,
RPL14, KLF7, HS3ST3A1, CBR4, KLHL36, LMBR1, NIPBL, DSTYK, RPL37A, SPPL2A, LLGL2, MSMO1, STK38, UBC, TUBA1A, MRTFA, N4BP2L2, FBXW11, RPS21, IER5L, ATOSA, NPC2, GDF15, KIAA1217, COBL,
KANSL1, ALCAM, SYTL2, IMMP2L, MYO1D, BAZ2A, ROCK2, BBX, WIPI1, MMAB, REST, RHOB, TESK2, ICA1, FUT8, TPD52, SREBF2, ROBO1, SHTN1, DDIT4, TMEM120B, LARP1, CST3, TCAF1, MXD4,
SPTLC2, GNGT1, CXXC5, RNF19A, SEC31A, GLCCI1, ZDHHC7, ARHGAP12, TGOLN2, MLPH, KIF5B, MAP7, PTPN21, NINL, CDT1, CUEDC1, MRPS18B, SMIM14, RPL13A, ULK1, NEK8, HIP1, UTRN, VEZF1, PNISR,
BTG1, ESYT2, DEPDC5, ZNF703, BCAT2, STC2, TUT7, GULP1, ANKRD28, MPHOSPH8, SOS1, RERE, RPS13, TOB1, ANKRD13C, MARF1, DHCR24, POGZ, SPTBN1, MBTPS1, CYP20A1, HUWE1, ANXA2, HOOK2, GABPB2,
R3HDM2, ACLY, SVIL, PER3, RAB3GAP2, CD2AP, CALCR, FLNB, SPG11, BCL2, RPL12, PITPNC1, HSP90AB1, HDAC8, SYT1, TET3, MUC16, SLC6A14, ABCA5, FBXO42, STXBP5, SEPTIN6, CABLES1, CEMIP2, MB21D2,
PTMA, MUC5B, PHYKPL, RPS9, AAK1, TMED8, SH3BP5, LMNA, YPEL1, RAB11FIP1, THSD4, RPS12, ELF3, PGR, ATXN2, CCN5, CLIP1, NPC1, ITFG1, GATAD2A, WSB1, ATP2B4, BRD3, SERP1, GAN,
GNAI2, STAG2, NUDCD3, SFTPA2, YPEL3, KRIT1, NFE2L1, TFDP2, CACNG4, ADGRV1, MAVS, UBR2, IRF2BPL, TOM1L1, DNAH14, SQSTM1, BICRAL, EEIG2, RPS10, THRAP3, SELENOI, PARP4, IGBP1, PDPR, FGD4,
TM7SF2, ATP8B1, SPPL3, FAM174B, SMARCA4, PRXL2A, ATP2B1, WASHC4, PRR14L, DYNC1H1, RNF213, OPHN1, PTK2, RPL34, CMYA5, S100A14, GOLGA2, PAN3, TUBGCP2, RHOD, PHF20, CFAP44, PRSS8, PNPLA8, NRBP1,
SAMD4A, NPEPPS, SUMF1, NKTR, AGPAT3, TCF12, TACSTD2, SP100, TMCC1, COPB2, RPSA, NXNL2, SLC35E1, ATP5MC2, RPS18, RPS16, CD55, L2HGDH, CAPN9, SEMA3B, KPNA6, CSAD, SNX29, RICTOR, MKNK2,
DCAF5, PPP4R1, PHF21A, MAP2K2, PREX1, ZER1, CDR2, RABGAP1, SPNS1, USP11, MTPN, SNX27, VAMP2, RAPGEF2, PKNOX1, RPS4X, ZNF37A, MYO15B, RAD9A, APPL2, TGIF1, SDC4, ZFC3H1, REXO2, RNASE1,
TSG101, ATF5, CNOT2, EIF3A, PANK3, HIVEP1, CDKN1B, BTBD7, PSMD7, EHMT1, SLC2A1, VGLL4, RNF13, HELZ, IER3, UBA6, COX5B, RSF1, MAZ, GART, KIF16B, DNM1, NDUFAF6, ARHGAP21, FAXDC2,
TMC4, RPL35A, UBXN7, NAV2, ATP6V1C1, PLEKHA6, ELF2, RAD51B, RNF43, BCAR1, SPAG9, SPATS2, WIPI2, MKNK1, XRN2, PRRC2C, RBBP7, PRUNE2, LHFPL2, POU2F1, WDR26, S100A10, ATP6V1G1, HOMER2, TMEM260,
CDC25B, CREBRF, ARL3, HIPK3, HDGF, PKD1, DAND5, TMSB10, ASAP2, PCYOX1, UPF3B, SENP5, NCKAP1, RBM47, LIMD1, UBE2O, KEAP1, SASH1, PPP2R2A, BLTP1, ARRDC3, OXR1, TACC1, ZNF785, RAB22A

Decreased expression (500):
SULF2, GAPDH, GFRA1, BMP7, ESR1, KRT8, TRIM37, LRP1B, WWOX, GPC6, PBX3, LARGE1, PKM, AGR2, MSI2, SIPA1L1, POTEF, EMP2, BSG, PARD6B, APBB2, PARD3, ENO1, SLC39A6, FZR1,
YWHAE, PRR11, ASH1L, BRIP1, VPS72, DIAPH1, ADAMTS19, PTPRG, ZMYND8, CANX, CALR, EIF4G1, ZMYM2, VTI1A, PPP3CA, NRCAM, GPHN, SERPINA3, SLC24A3, PPP1R13B, MKI67, ZNF609, NCAM2, ATAD2, SEMA3C,
PRKCE, CA12, TRIM33, PPDPF, TBC1D9, TMEM178B, BAZ1A, MGAT5, DNAJC1, ACTN4, NCOA3, PRKDC, P4HB, SIPA1L3, DNAJC5, GMDS, FKBP4, NCOA2, HACD2, MED12L, GSE1, TNRC18, FAF1, LY6E, VAV2,
DDX56, TUBD1, MTHFD1L, STK24, ELOF1, MED13, GPATCH2, DSTN, ZFAND3, NPDC1, CAPZB, MAP3K2, ATP1A4, ABL1, LRBA, NAA25, CTNNA3, TPM4, TMEM150C, SCAMP2, ETF1, MIDEAS, UGDH, UBE3C, GALNT6,
ZHX3, JARID2, KPNA2, PUS7, PTRH2, PPP1CA, SRPK1, CALM1, MAST4, TUBA1B, OSBPL10, LARP4B, TRRAP, MBNL1, TTF2, NF1, CSE1L, SFXN2, RPL38, SAPCD2, APRT, EYA3, SMG7, NRG3, MTDH,
EIF4G3, CAMKMT, TAF3, TPX2, ITM2B, UBE2D2, NAA15, MLLT3, NCKAP5, TPI1, SLCO3A1, PRC1, SET, LGALS12, RAB31, DLG1, VPS13A, AFG2A, CD81, MACROD2, MAD1L1, EZH2, PSMD12, ZFR, EIF3B,
MARK3, NSD2, TUBB4B, CCT2, DPH6, RNASE3, CKAP4, GALNT10, ACTG1, HSPH1, SEPTIN9, RSL1D1, MACROD1, DENND1A, YWHAZ, ASCC3, ANLN, PSMB1, DDAH1, INTS2, SRPK2, IFI6, ASPM, CDKAL1, THBS1,
PPP2R5E, TASOR2, VAV3, CCNF, SNRPD2, DOCK1, PRKD2, TOP1, MTCL2, PKN2, NUP107, HMCN1, LONRF2, PRICKLE2, FANCA, EMSY, CD59, BIRC6, HSPA9, KDELR2, ODF2, URB1, CMSS1, GRHL2, DEPDC1B,
KCMF1, ZDHHC20, TMTC2, MAPK1IP1L, CUL3, EML4, TIAM1, CDC42SE2, RABGAP1L, CHLSN, GRB2, PPIB, LGALS3BP, TET2, DIP2B, PPM1H, XPO4, SCAF8, PTGES3, GNAQ, GMPS, GTF3C4, TXN2, TRAPPC9, PSMD1,
ADIPOR2, SSR2, SS18L1, LMAN2, ABCA12, HDLBP, HNRNPC, POLR1A, HSP90B1, TEX14, MAPKAP1, GNA14, RNASE12, LMNB1, CLU, PALS1, ARHGAP24, FAM168A, G2E3, CCT7, TSEN2, NUP160, RASAL2, SKP1, SYNGR2,
NUDCD1, HM13, CHCHD3, TAF15, DDHD1, EIF4B, YARS1, MLEC, ANKRD17, SETX, EXOC4, SMC4, CYB561, RPL30, DCTN4, RHEB, DNMT1, NCAPG2, ESRP1, SPG7, UBA2, AKAP1, R3HDM1, SLC52A2, ATP2A3,
SLC4A10, KIF14, ITGAV, PITPNB, SSR1, PHACTR4, MARCKS, TULP4, DLC1, SLC1A5, SETD5, LSG1, WAC, TTC3, COA1, MPRIP, POLR2A, H4C3, ATP1B1, TMEM87A, HELLS, E2F3, CCNK, JPT1, KARS1,
CDK5RAP2, GNB1, TPM3, KIF18B, ARHGAP11B, IDH2, CADPS2, PSMD14, SYT12, CBX3, TMX4, TMEM117, MIS18BP1, CHSY1, YWHAG, DNAJC11, SMYD3, AMZ1, CENPP, FNBP4, SF3B3, ACTR3, RAD21, PKP4, TRIM25,
WDFY3, EIF3I, CNKSR3, WDR20, AURKA, BCAP31, SMG1, OLA1, OSBPL1A, RCC1, DLGAP5, IGSF3, NUP98, SLC12A2, PARN, BRCA2, MYO5C, PPP6R3, TOR1AIP2, CAMSAP2, EEF1A2, CCNB1, IPO11, LAMA5, RGS6,
SUPT6H, DHX30, STAU1, BICD1, YWHAB, MCM4, STAT1, LRP6, WWC1, TPD52L1, PSMD6, SPIDR, TLN2, ARIH1, TPT1, DNAJB14, BRCC3, PRIM2, RC3H2, SERBP1, RYK, ASTN2, ADCY9, RPL7L1, CLTA,
NOP58, CASZ1, ORC5, LAMP2, RFWD3, DYNC2I2, WEE1, NAP1L4, USP37, UBR5, COPS3, TAF2, RAI1, COX6A1, RNGTT, CTBP2, TBK1, HEATR1, WDR43, PSD4, PTPN4, MRPL20, TIAL1, KIAA1671, GLE1,
COX8A, PDZRN3, PNPT1, GPSM2, RPL36A, STIL, AMBRA1, DHX36, PRKCA, LCOR, SSR4, SLC44A1, EPHA6, HS2ST1, SCFD2, KCNMA1, SLC9A7, ST3GAL1, PHB1, PCDH7, CCNI, GTPBP4, RCOR1, TEX2, PRPF38B,
CCND1, ALG3, NELFCD, PSMC5, AGAP1, RANGAP1, COBLL1, PDE6D, BRD1, PHIP, EIF3E, XRCC5, RAB8A, XXYLT1, UVRAG, PRKAR1B, TMPO, CDK13, KNL1, TCERG1, PHTF1, RPL23A, DEK, TATDN1, PDSS2,
SHLD2, PTP4A2, PTDSS1, STK39, ZCCHC7, PARD3B, SUCLG2, NETO2, BCAS2, GSPT1, RASSF8, PDE7A, HNRNPUL1, WDR4, SNRPB, NBAS, MTCH2, SLC39A9, NPLOC4, GLYR1, KNTC1, ADAR, GMNN, EPCAM, SRMS,
SLC20A2, KDM6A, COG4, PTPRK, TSEN54, TOP2A, CALM2, TOP3A, CTSD, PSMA4, CUL5, PSPC1, ZNF367, H2AJ, EPS15, RBM39, WHRN, MRPS21, SNX4, NHSL1, VKORC1L1, MAN1A2, CHCHD6, UBE2K, IGFBP5
